# Azithromycin (hydrate)_RPMI-7951

Organism: Homo sapiens
Source: Harmonizome dataset Tahoe Therapeutics Tahoe 100M Perturbation Atlas
Set type: drug perturbation
Association: gene-drug perturbation associations by differential expression of gene following drug perturbation
Measurement: gene expression by RNA-seq

Azithromycin (hydrate) perturbation in RPMI-7951 cell line (Tahoe Therapeutics)

Increased expression (100):
VEGFA AKAP12 IGFBP3 HSP90AA1 B2M SPARC ZBTB38 IFI44L HSP90AB1 PLOD2 STC1 SMAD3 NRIP1 FOSL1 EIF2AK2 PPP1R15A RPS6 KPNA4 WWTR1 FHIT HDAC9 SP100 PLEKHA4 IFI6 OPTN
HIVEP2 ETS1 RPS8 ARL4C EIF4G3 CXCL8 ITPR1 LOC102724023 HSPD1 LRRFIP1 MAGI2 APLP2 TIMP2 KTN1 MTSS1 IL1B PDIA3 SKAP2 RSL1D1 MSN DCBLD2 REL EGR1 SVIL SON
HSPH1 P4HA1 RPS12 ALCAM IFIH1 MAP4K4 XRN1 TIMP1 GPHN MARCKS PDLIM5 IMMP2L KIF5B ASAP1 KYNU AEBP1 ZNF638 SAMHD1 NRDC UGCG CTNNA1 MX1 SMARCC1 LPCAT2 DHRS3
BPTF EHBP1 RPS19 FOSB PUM3 MED13L DDX60L RBM5 YWHAB JARID2 SFPQ TOP1 STAT1 NFE2L1 SOX9 KMT2E PTK2 MYADM LGALS3 NAV2 TAF1 DNAJA1 PABPC1 HERC4 EIF3A

Decreased expression (100):
FN1, VIM, HSPA5, PGK1, COL1A1, LDHA, NDRG1, TIMP3, COL6A2, GAPDH, PDE4D, COL5A1, ZEB1, BIRC6, HDLBP, CD44, PSD3, GLIS3, AHNAK, CDH13, KDM3A, TMSB10, PKM, RAB2A, LOC112694756,
FRMD4A, HNRNPA2B1, IQCJ-SCHIP1, PCBP3, RLIM, ZBTB20, UBR5, GNAS, SEC24D, SEC61A1, MON2, COPB2, COL4A2, P4HA2, FNDC3B, FAM20C, GARS1, TNNC1, SERPINH1, GOLGA4, TFG, VCL, ROBO1, H1-0, ANXA2,
TCF12, NRP2, RASA3, RAB1A, ITGB1, TNS3, CALU, SCLT1, SOD2, GBE1, NCAM1, ZFAND3, ACTN1, NBAS, TMEM263, TPM4, PAX3, MORF4L2, GFPT1, COL5A2, SEC31A, AP3B1, EYA1, FKBP10, TBL1XR1,
COPA, NHS, AGAP1, SCFD2, CEMIP, FMNL2, BRWD3, ADAMTS6, CD109, HUWE1, COPB1, FBN1, APOLD1, DYNC1H1, NREP, FAM107B, LCORL, LRRFIP2, SNAP25, RBMS3, ARHGAP35, WNT5A, MYH9, ZC3HAV1, TNKS
